Gene list: LJP005 SKBR3 3H-mitoxantrone-10
Species: Homo sapiens
Database: Enrichr library LINCS L1000 Chem Pert
Set type: genes differentially expressed after treatment with a drug or compound
Resource: https://clue.io/

Up-regulated or higher (43):
- AK4 (adenylate kinase 4)
- ALDH2 (aldehyde dehydrogenase 2 family member)
- BBX (BBX high mobility group box domain containing)
- CAP2 (cyclase associated actin cytoskeleton regulatory protein 2)
- CPVL (carboxypeptidase vitellogenic like)
- CTSH (cathepsin H)
- EPRS1 (glutamyl-prolyl-tRNA synthetase 1)
- ERAP2 (endoplasmic reticulum aminopeptidase 2)
- FCER1G (Fc epsilon receptor Ig)
- FCN1 (ficolin 1)
- FGF13 (fibroblast growth factor 13)
- FLNA (filamin A)
- G0S2 (G0/G1 switch 2)
- HOXA10 (homeobox A10)
- HOXC10 (homeobox C10)
- IDO1 (indoleamine 2,3-dioxygenase 1)
- LAMP3 (lysosome associated membrane protein 3)
- LEFTY2 (left-right determination factor 2)
- LRRC17 (leucine rich repeat containing 17)
- LTBP1 (latent transforming growth factor beta binding protein 1)
- MAN2A1 (mannosidase alpha class 2A member 1)
- MATN2 (matrilin 2)
- NEBL (nebulette)
- NEFL (neurofilament light chain)
- NRIP3 (nuclear receptor interacting protein 3)
- P4HA1 (prolyl 4-hydroxylase subunit alpha 1)
- PLOD2 (procollagen-lysine,2-oxoglutarate 5-dioxygenase 2)
- PLTP (phospholipid transfer protein)
- RBM25 (RNA binding motif protein 25)
- RNASE2 (ribonuclease A family member 2)
- RNASE6 (ribonuclease A family member 6)
- SCAF11 (SR-related CTD associated factor 11)
- SELENOP (selenoprotein P)
- SKIC2 (SKI2 subunit of superkiller complex)
- SNHG32 (small nucleolar RNA host gene 32)
- STXBP2 (syntaxin binding protein 2)
- SULT1C2 (sulfotransferase family 1C member 2)
- TRIP6 (thyroid hormone receptor interactor 6)
- TSPAN5 (tetraspanin 5)
- TSPAN6 (tetraspanin 6)
- TXNIP (thioredoxin interacting protein)
- UCHL1 (ubiquitin C-terminal hydrolase L1)
- VCAN (versican)

Down-regulated or lower (52):
- ABAT (4-aminobutyrate aminotransferase)
- ABL1 (ABL proto-oncogene 1, non-receptor tyrosine kinase)
- ADO (2-aminoethanethiol dioxygenase)
- AKAP12 (A-kinase anchoring protein 12)
- APOLD1 (apolipoprotein L domain containing 1)
- ARID5B (AT-rich interaction domain 5B)
- CCNF (cyclin F)
- CD24 (CD24 molecule)
- CEBPB (CCAAT enhancer binding protein beta)
- CHN1 (chimerin 1)
- CPB1 (carboxypeptidase B1)
- CXCL1 (C-X-C motif chemokine ligand 1)
- CXCL8 (C-X-C motif chemokine ligand 8)
- DDIT4 (DNA damage inducible transcript 4)
- DLK1 (delta like non-canonical Notch ligand 1)
- DNAJB1 (DnaJ heat shock protein family (Hsp40) member B1)
- EEF1A2 (eukaryotic translation elongation factor 1 alpha 2)
- EFNA1 (ephrin A1)
- EMP1 (epithelial membrane protein 1)
- EPAS1 (endothelial PAS domain protein 1)
- FRZB (frizzled related protein)
- HSPA8 (heat shock protein family A (Hsp70) member 8)
- ID1 (inhibitor of DNA binding 1)
- IRS2 (insulin receptor substrate 2)
- JUNB (JunB proto-oncogene, AP-1 transcription factor subunit)
- KHDC4 (KH domain containing 4, pre-mRNA splicing factor)
- KLK10 (kallikrein related peptidase 10)
- KLK5 (kallikrein related peptidase 5)
- KRT17 (keratin 17)
- KRT19 (keratin 19)
- KRT23 (keratin 23)
- LGALS1 (galectin 1)
- LUM (lumican)
- MAFF (MAF bZIP transcription factor F)
- MYC (MYC proto-oncogene, bHLH transcription factor)
- NFKBIA (NFKB inhibitor alpha)
- NPY (neuropeptide Y)
- PDE4B (phosphodiesterase 4B)
- PLK2 (polo like kinase 2)
- PMM2 (phosphomannomutase 2)
- PROM1 (prominin 1)
- ROBO1 (roundabout guidance receptor 1)
- RUNX3 (RUNX family transcription factor 3)
- SCGB2A1 (secretoglobin family 2A member 1)
- SLC19A2 (solute carrier family 19 member 2)
- SLPI (secretory leukocyte peptidase inhibitor)
- SORBS2 (sorbin and SH3 domain containing 2)
- TIPARP (TCDD inducible poly(ADP-ribose) polymerase)
- TM4SF1 (transmembrane 4 L six family member 1)
- TNFAIP2 (TNF alpha induced protein 2)
- TNFAIP3 (TNF alpha induced protein 3)
- ZFAND5 (zinc finger AN1-type containing 5)
